Organism: Homo sapiens
Source: Harmonizome dataset Carcinogenome Chemical Perturbation Carcinogenicity Signatures
Set type: small molecule perturbation
Association: gene-small molecule perturbation associations by differential expression of gene following small molecule perturbation
Measurement: gene expression by L1000 assay

Increased expression (16):
HERC6, MAP7, MNAT1, C2CD2, GPER1, E2F2, NFATC4, TBC1D31, DDX60, MAPKAPK5, OAS3, MYLK, GSTZ1, IFI44L, PPP2R5E, NUSAP1

Decreased expression (14):
- ZNF586 (zinc finger protein 586)
- HEATR1 (HEAT repeat containing 1)
- LDHD (lactate dehydrogenase D)
- CDKN1B (cyclin dependent kinase inhibitor 1B)
- CDC20 (cell division cycle 20)
- CHMP4B (charged multivesicular body protein 4B)
- NGRN (neugrin, neurite outgrowth associated)
- SNX11 (sorting nexin 11)
- DDX3Y (DEAD-box helicase 3 Y-linked)
- PCNA (proliferating cell nuclear antigen)
- FASTKD5 (FASTK mitochondrial RNA regulator 5)
- ILK (integrin linked kinase)
- IARS2 (isoleucyl-tRNA synthetase 2, mitochondrial)
- LOC114841035 (uncharacterized LOC114841035)

Set: CRCGN014_HEPG2_24H:F11
adipamide 40.2 um perturbation at 24 h in HEPG2 (Carcinogenome)
